# CFHR3

Organism: Homo sapiens
Source: Enrichr library LINCS L1000 CRISPR KO Consensus Sigs
Set type: genes differentially expressed after knockdown, knockout, mutation or overexpression of the named gene
Resource: https://maayanlab.cloud/sigcom-lincs/#/Download

Up-regulated or higher (242):
TSPAN31, CDC42, ELOB, MT1HL1, KDM5A, AOC1, GNG5, MT1G, COG7, TMEM140, GOLT1B, EAF2, AKR1B10, CHRNA9, KLF7, OAS2, IFIT1, CHMP5, SERPINA1, CXCL2, LAMA3, EIF2S3, BASP1, S100A11, TACSTD2,
TBX3, MTF2, SLC30A1, UQCRH, ELL2, CPS1, CRABP1, PPP1R11, OAS3, PLIN2, ATP5F1E, RPA3, CFLAR, DDIT3, PTX3, IFIT3, COX7A2, STOM, LYRM2, MRPS33, NR2F2, STAT3, NEBL, HMBOX1, HNMT,
IFI44, ARMCX3, DKK1, BBX, ATP5PD, TRIM29, DIO2, ARHGEF3, NDUFB1, MX1, ISG15, TENT5A, SPRR1B, LGALS3, XBP1, IFIT5, RPS5, TXNDC15, MT2A, MALL, HERPUD1, IFITM2, IL6ST, CD93, RALB,
KLK10, SERPINB2, COX6A1, TSPAN7, FOXF1, COX7B, SNX11, GNAS, HOPX, MX2, SERF2, HERC6, RBBP4, HSPD1, NEK7, ADH5, ALDH6A1, PARP12, OAS1, SLIRP, GTF2H5, IFI6, GSTZ1, AQP3, BDH2,
RPS27L, TFPI, FABP5, HSPB1, OGT, S100A7, RHOB, HTR2B, GADD45B, PEX2, C1S, ABCA1, REG3A, CNOT4, TNFSF10, CADM1, MAGT1, PLSCR1, CTSH, TMEM100, ARPC3, EIF1AY, SSR4, DEFB1, NEDD9,
HSP90AA1, ADPRM, SELENOP, FKBP11, NUDT4, SMAD6, OASL, IGF1R, CHST15, MAT2B, REEP5, IFI44L, BST2, MARF1, GALNT1, SERPINB1, KCNJ15, ADIRF, SAT1, XPO7, DCTN4, SLC27A2, MBNL2, ALDH1A3, XAF1,
SPTBN1, TANK, CTNNB1, CPM, S100A2, FXYD3, CLU, UBE2E1, SPOP, SP110, IGFBP5, LRRC17, DNAJB9, TRIM22, TSC22D2, DDT, CAMK2N1, KL, KDM5D, HSPA1A, MIF, STX12, IRF9, CCL20, RPS4Y1,
GPRC5A, GPM6B, LXN, RPL11, STAT1, UGCG, IFITM1, PI3, MT1E, PHACTR4, CTBS, TUBB2A, CASP7, GNAI1, ABCG2, ASS1, TMEM106B, LMO4, SPATS2L, IFITM3, FRZB, WIF1, MT1H, IRF7, CHPT1,
TMEM176B, COX5B, PLPBP, TAF9B, SEC24A, F3, ACTB, ISG20, ALDH7A1, NDUFB3, DMAC2L, LGALS3BP, MT1X, COCH, HSD11B2, PDLIM1, TOX, WASHC4, LMBRD1, IFI27, SMPDL3A, IFIT2, GCH1, PELI2, CDC42SE1,
ID3, PSMD10, RSAD2, RPL36, LITAF, BAZ2B, CDKN1A, PHF11, PLSCR4, USP18, UQCRC2, SFN, BAMBI, TAB2, MT1F, HERC5, RAPGEF2

Down-regulated or lower (246):
ABCC4, ACADVL, ADAM28, ADCY1, ADCY2, ADO, AKR1B1, AKT1, ANPEP, APBA2, APMAP, APOD, ARHGAP22, ARNT2, ASRGL1, ATP2B2, AURKB, AZGP1, B4GALT3, BCL7A, BHLHE41, BIRC5, BRD4, BTBD2, CADPS2,
CALR, CAMP, CAPN15, CBS, CBX6, CDC25B, CDC42BPB, CDCA3, CHI3L1, CHST1, CIAO3, CILP, CLEC10A, CLIP2, CLUH, COL1A2, COL6A1, COMP, CP, CPSF4, CRISP3, CRYM, CSPG4, CTBP2, CXCL9,
DEGS1, DEPTOR, DES, DGKD, DGKZ, DHCR24, DHX9, DIPK1A, DLGAP5, DNMT1, DPYSL3, DUSP2, EFHD2, EGR2, EIF3A, EIF3B, ELANE, ENTPD6, EPHB4, ESPL1, EXOSC7, FABP6, FADS2, FADS3, FAM168B,
FAM3C, FASN, FCER1A, FHOD3, FIS1, FKBP4, FOXM1, GAS1, GOLGA8A, GPC1, GPNMB, GRB7, GREM1, HDAC9, HLA-DQA1, HOXB2, HOXC6, IDH3B, IFRD2, INTS1, IPO13, IQCE, ITGB7, JMJD6, KIAA0930,
KLHDC2, KLHDC3, LBP, LGR4, LGR5, LMNB2, LONP1, LRIG1, LRP12, LRRC15, LTF, MAGED1, MAP7, MAPKAPK2, MB, MCM7, MFAP5, MGAT4B, MICALL2, MMP1, MMP3, MMP7, MMP9, MOK, MPRIP,
MSL1, MTA1, MUC16, MXRA7, MYBL1, MYBL2, MYH2, NCAPD2, NELL2, NLGN4X, NLRP2, NNMT, NRGN, NRN1, NRTN, NTS, NUDT11, NUDT9, NVL, NXN, OBSL1, P3H2, PAFAH1B1, PAFAH1B3, PAK4,
PAN2, PDE4DIP, PDGFRL, PDLIM7, PFKM, PILRB, PIMREG, PIP, PKM, PKP2, PLA2G7, PLCXD1, PLK1, PLPP2, PLXNB2, PMM2, PNPLA2, PNPLA6, POLD1, POLE, POLG2, PON3, POSTN, PROM1, PRUNE2,
PTGER3, PTGS2, PTMS, PTPRF, PXN, PYGB, QPCT, RANGAP1, REC8, RNF126, RPL10, RTN1, S100A8, S100A9, SCAP, SCARB1, SCGB1D2, SCGB2A1, SCGB2A2, SEMA3C, SFRP1, SFRP4, SGK1, SIRPA, SIRT3,
SLC1A1, SLC35E2B, SLC38A1, SLC3A1, SLC4A2, SLC7A5, SNX7, SOX11, SPG7, STARD7, STEAP1, STEAP3, STUB1, STX4, SYNM, TARDBP, TCAP, TCF4, TCF7L1, TFF1, TFRC, TGFB1, TLN1, TMC6, TMPRSS3,
TNC, TNK2, TNNC2, TNNI2, TOMM40, TOP2A, TSPO, TSPYL5, TTN, TUFM, TWF2, UGT2B28, VEGFA, VPS51, WASF1, WNT5A, WT1, YKT6, ZBTB18, ZNF274, ZNF395
